# Acetazolamide_NCI-H2122

Organism: Homo sapiens
Source: Harmonizome dataset Tahoe Therapeutics Tahoe 100M Perturbation Atlas
Set type: drug perturbation
Association: gene-drug perturbation associations by differential expression of gene following drug perturbation
Measurement: gene expression by RNA-seq

Acetazolamide perturbation in NCI-H2122 cell line (Tahoe Therapeutics)

Increased expression (100):
VIM, FN1, GAPDH, AKAP12, HSP90AB1, GBE1, KMT2E, PTMA, LUC7L3, HNRNPA2B1, DCBLD2, ATP13A3, ANXA1, PNISR, UBE2E2, EIF1, THOC2, BMPR2, ZNF292, PABPC1, DNAJC5, RPL12, SETD5, MT2A, RPS6,
BIRC6, RYBP, TPI1, ERRFI1, ENO1, RNF145, CANX, COPA, NPM1, ZFP36L1, MKLN1, PRRC2C, CHD9, RPL19, RBPJ, RBM39, SUCO, TRIO, PRKRIP1, MATR3, CNOT2, WDR45B, SRRM2, BRAF, CCNL1,
CDC73, CALD1, SPTBN1, COL5A2, GOLGA4, H3-3B, ADAMTS6, SBF2, RPLP1, FTL, GPHN, FXR1, ENAH, NAP1L1, MEF2A, RPS3, OGA, HSP90B1, YBX1, UGCG, RPS19, YWHAZ, RABGEF1, OSBPL8, CERS6,
FOXJ3, HOOK2, RAB7A, HIF1A, CXCL8, TMSB10, SLC2A3, RUNX1, PFKFB4, GNAS, ITGB1, ETNK1, FUT8, RPL30, FUBP1, S100A6, RSRC2, DDX1, PHF21A, RFX7, DCAF7, NUP153, ARHGAP5, ADAM9, ZKSCAN1

Decreased expression (100):
- GRB10 (growth factor receptor bound protein 10)
- BACE2 (beta-secretase 2)
- MYO1E (myosin IE)
- SEMA3C (semaphorin 3C)
- MUC16 (mucin 16, cell surface associated)
- LMO7 (LIM domain 7)
- IFIT2 (interferon induced protein with tetratricopeptide repeats 2)
- LAMB3 (laminin subunit beta 3)
- MAST4 (microtubule associated serine/threonine kinase family member 4)
- ZC3HAV1 (zinc finger CCCH-type containing, antiviral 1)
- CEMIP (cell migration inducing hyaluronidase 1)
- MAP4K4 (mitogen-activated protein kinase kinase kinase kinase 4)
- MGAT5 (alpha-1,6-mannosylglycoprotein 6-beta-N-acetylglucosaminyltransferase)
- IFIH1 (interferon induced with helicase C domain 1)
- EXT1 (exostosin glycosyltransferase 1)
- RIGI (RNA sensor RIG-I)
- LGALS3 (galectin 3)
- KYNU (kynureninase)
- IGF1R (insulin like growth factor 1 receptor)
- F3 (coagulation factor III, tissue factor)
- ERO1A (endoplasmic reticulum oxidoreductase 1 alpha)
- PDE4D (phosphodiesterase 4D)
- LIMCH1 (LIM and calponin homology domains 1)
- NR3C1 (nuclear receptor subfamily 3 group C member 1)
- PELI1 (pellino E3 ubiquitin protein ligase 1)
- IFIT3 (interferon induced protein with tetratricopeptide repeats 3)
- MACF1 (microtubule actin crosslinking factor 1)
- SAMD4A (sterile alpha motif domain containing 4A)
- SVIL (supervillin)
- ITGA2 (integrin subunit alpha 2)
- RBM47 (RNA binding motif protein 47)
- SYNE2 (spectrin repeat containing nuclear envelope protein 2)
- MYO5B (myosin VB)
- ATOSA (atos homolog A)
- CD55 (CD55 molecule (Cromer blood group))
- SMOC1 (SPARC related modular calcium binding 1)
- SLC7A2 (solute carrier family 7 member 2)
- JUP (junction plakoglobin)
- AGAP1 (ArfGAP with GTPase domain, ankyrin repeat and PH domain 1)
- EGR1 (early growth response 1)
- CTNNA1 (catenin alpha 1)
- AKAP13 (A-kinase anchoring protein 13)
- HECTD1 (HECT domain E3 ubiquitin protein ligase 1)
- PICALM (phosphatidylinositol binding clathrin assembly protein)
- NCOR2 (nuclear receptor corepressor 2)
- TMOD3 (tropomodulin 3)
- TJP1 (tight junction protein 1)
- PMAIP1 (phorbol-12-myristate-13-acetate-induced protein 1)
- TUFT1 (tuftelin 1)
- BMAL2 (basic helix-loop-helix ARNT like 2)
- GPCPD1 (glycerophosphocholine phosphodiesterase 1)
- PTPRM (protein tyrosine phosphatase receptor type M)
- CLIP1 (CAP-Gly domain containing linker protein 1)
- SMURF1 (SMAD specific E3 ubiquitin protein ligase 1)
- ZSWIM6 (zinc finger SWIM-type containing 6)
- ERBIN (erbb2 interacting protein)
- SLC12A6 (solute carrier family 12 member 6)
- BAIAP2L1 (BAR/IMD domain containing adaptor protein 2 like 1)
- MBOAT2 (membrane bound glycerophospholipid O-acyltransferase 2)
- JUN (Jun proto-oncogene, AP-1 transcription factor subunit)
- OASL (2'-5'-oligoadenylate synthetase like)
- CSNK1A1 (casein kinase 1 alpha 1)
- MAML3 (mastermind like transcriptional coactivator 3)
- OSMR (oncostatin M receptor)
- RICTOR (RPTOR independent companion of MTOR complex 2)
- ABHD17C (abhydrolase domain containing 17C, depalmitoylase)
- SMYD3 (SET and MYND domain containing 3)
- KRT17 (keratin 17)
- ABCG1 (ATP binding cassette subfamily G member 1)
- USP6NL (USP6 N-terminal like)
- AFF1 (ALF transcription elongation factor 1)
- ANTXR2 (ANTXR cell adhesion molecule 2)
- SH3PXD2A (SH3 and PX domains 2A)
- ITGA5 (integrin subunit alpha 5)
- ABLIM1 (actin binding LIM protein 1)
- RAI14 (retinoic acid induced 14)
- SRPK2 (SRSF protein kinase 2)
- NFKBIZ (NFKB inhibitor zeta)
- EGLN3 (egl-9 family hypoxia inducible factor 3)
- ERC2 (ELKS/RAB6-interacting/CAST family member 2)
- CYP1B1 (cytochrome P450 family 1 subfamily B member 1)
- C6orf132 (chromosome 6 open reading frame 132)
- ZNFX1 (zinc finger NFX1-type containing 1)
- PRKCSH (PRKCSH beta subunit of glucosidase II)
- REPS1 (RALBP1 associated Eps domain containing 1)
- TAOK3 (TAO kinase 3)
- ASAP1 (ArfGAP with SH3 domain, ankyrin repeat and PH domain 1)
- SENP6 (SUMO specific peptidase 6)
- KIF13B (kinesin family member 13B)
- GSK3B (glycogen synthase kinase 3 beta)
- MXD1 (MAX dimerization protein 1)
- GNAQ (G protein subunit alpha q)
- DDX60 (DExD/H-box helicase 60)
- CATSPERB (catsper channel auxiliary subunit beta)
- EGFR (epidermal growth factor receptor)
- CUX1 (cut like homeobox 1)
- CHST15 (carbohydrate sulfotransferase 15)
- STEAP4 (STEAP4 metalloreductase)
- TBC1D8 (TBC1 domain family member 8)
- TLK1 (tousled like kinase 1)
